BRD-K55468218_-666_HT29_6.0_h_10.0_um
Homo sapiens, Harmonizome dataset LINCS L1000 CMAP Signatures of Differentially Expressed Genes for Small Molecules

Set type: small molecule perturbation
Association: gene-small molecule associations by differential expression of gene following small molecule perturbation
Measurement: gene expression by L1000 assay

Increased expression (36):
- 1060P11.3
- ASS1 (argininosuccinate synthase 1)
- CCNG2 (cyclin G2)
- CD99 (CD99 molecule (Xg blood group))
- COL1A2 (collagen type I alpha 2 chain)
- CYB5A (cytochrome b5 type A)
- DDIT4 (DNA damage inducible transcript 4)
- DDX3Y (DEAD-box helicase 3 Y-linked)
- DNAJB9 (DnaJ heat shock protein family (Hsp40) member B9)
- EFEMP1 (EGF-like fibulin extracellular matrix protein 1)
- EIF1AY (eukaryotic translation initiation factor 1A Y-linked)
- EIF2AK3 (eukaryotic translation initiation factor 2 alpha kinase 3)
- FKBP11 (FKBP prolyl isomerase 11)
- GDF15 (growth differentiation factor 15)
- GFPT1 (glutamine--fructose-6-phosphate transaminase 1)
- GLRX (glutaredoxin)
- INSIG1 (insulin induced gene 1)
- LAMP2 (lysosome associated membrane protein 2)
- MBNL2 (muscleblind like splicing regulator 2)
- ME1 (malic enzyme 1)
- MME (membrane metalloendopeptidase)
- NAMPT (nicotinamide phosphoribosyltransferase)
- NEAT1 (nuclear paraspeckle assembly transcript 1)
- NNMT (nicotinamide N-methyltransferase)
- NSDHL (NAD(P) dependent 3-beta-hydroxysteroid dehydrogenase NSDHL)
- NUCB2 (nucleobindin 2)
- PDGFRL (platelet derived growth factor receptor like)
- PLA2G2A (phospholipase A2 group IIA)
- RBM47 (RNA binding motif protein 47)
- RPS4Y1 (ribosomal protein S4 Y-linked 1)
- SEC24D (SEC24 homolog D, COPII component)
- SLC2A3 (solute carrier family 2 member 3)
- SLC35B1 (solute carrier family 35 member B1)
- SLC7A11 (solute carrier family 7 member 11)
- SPTSSA (serine palmitoyltransferase small subunit A)
- UGDH (UDP-glucose 6-dehydrogenase)

Decreased expression (8):
- A2M (alpha-2-macroglobulin)
- BEX1 (brain expressed X-linked 1)
- CA2 (carbonic anhydrase 2)
- CCL4 (C-C motif chemokine ligand 4)
- CCL5 (C-C motif chemokine ligand 5)
- MGLL (monoglyceride lipase)
- PRKCA (protein kinase C alpha)
- SATB2 (SATB homeobox 2)
